Experiment: TET1 KD MOUSE GSE26830 CREEDSID GENE 1353 DOWN
Species: Mus musculus (genes given as human orthologs)
Database: ChEA3 benchmark signatures
Content: genes that go down after a single transcription factor is knocked out, knocked down or overexpressed (GEO study)

Genes (170):
A2M, ACAA2, ACCSL, ACTN3, ACY1, AIRE, ALDH6A1, AMPD3, ANKRD35, ARMCX1, AURKC, B4GALNT4, BCKDHA, BCKDHB, BHMT, BNIP3, CABP4, CALCOCO2, CAPN3, CCND1, CDH9, CDHR1, CEACAM1, CLCA4, CPNE9,
CPSF4L, CRISP1, CSAD, DBP, DHTKD1, DPYSL3, ECH1, EFHD1, EPHA4, EPHX2, ESRRB, EVC, FAM111A, FAM169BP, FGF17, FHOD3, FIG4, FNTB, FXYD6, FZD5, GCDH, GFPT2, GJB5, GLI2, GNA14,
GPAT2, GPRASP2, H19, HCK, HDAC6, IFITM1, IFT80, IGF2BP2, IGF2BP3, IGFBP2, INHBB, IRAG2, JAM2, KDM3A, KIF14, KLF15, KLF2, KLF4, KLK1, LDHB, LEFTY1, LEFTY2, LRIG3, LRRC2, LRRC31,
LRRC34, LY6G6E, LY75, MANBA, MAP2K6, MAZ, MCF2, MIA, MICAL1, MRAS, MSC, MYB, MYO1F, NANOG, NDRG4, NFATC2IP, NINL, NOTUM, NR1H2, NT5DC2, NXF3, ODAD4, PCYT1B, PDCL2, PDE1B,
PECAM1, PFKP, PLCB3, PMEL, PORCN, PRDM1, PRDM14, PRMT8, PTCH2, RADIL, RASA3, RCN3, RCOR2, REC114, REEP6, RHPN2, RNF138, RPL39L, RPP25, RPS6KA5, RSPH4A, RYR3, SCAF1, SEPTIN9, SFRP1,
SHISA2, SLC11A1, SLC15A1, SLC16A3, SLC47A1, SLC4A5, SLC6A15, SLCO4C1, SMARCD3, SMTNL2, SOHLH2, SOX21, SPN, ST8SIA1, STAT4, SULT6B1, SUSD2, SYT4, TAGLN3, TCL1A, TDRD12, TEAD2, TET1, TGFBI, TLE5,
TMC6, TNFSF13, TNIP1, TRH, TRIM2, TRIM63, TST, TTPA, TUBB3, UBTFL1, USP28, VWF, XRCC5, ZBTB45, ZIC2, ZIC5, ZMAT4, ZP3, ZRANB3, ZSCAN10
